Gene list: Nabumetone
Species: Homo sapiens
Database: Enrichr library LINCS L1000 Chem Pert Consensus Sigs
Set type: genes differentially expressed after treatment with a drug or compound
Resource: https://maayanlab.cloud/sigcom-lincs/#/Download

Up-regulated or higher (246):
A2M, ABCC3, ABCC4, ACSM3, ADAMTS1, ADD3, AGR2, AOC1, ARHGAP29, ARL6IP5, ARMCX6, ASRGL1, ATP5MC2, ATXN1, AUTS2, BATF3, BBOX1, BCLAF1, BHLHE41, BIK, BPHL, CACNA1D, CAPN3, CBR3, CBX1,
CCL17, CCL2, CCL21, CCNG1, CD200, CD83, CDH2, CEACAM1, CELSR2, CENPU, CHL1, CHN2, CHST2, CLDN10, CNP, COCH, COL1A2, COL3A1, COL4A5, COL9A3, COLEC11, COX15, CRISP3, CRKL, CX3CR1,
CYBA, DACH1, DCK, DCT, DDAH1, DDX10, DEFB1, DEGS1, DEPTOR, DGKZ, DIRAS3, DLK1, DMD, DOCK10, DPYSL3, DRC9, DSC2, EEF1D, EFNB2, EHF, EIF2S3, EIF3H, EIF4B, EIF5, EIF5A,
ENC1, EPCAM, ERAP2, ERBB4, ESD, ESRP1, FAM107A, FAM171A1, FGF13, FKBP10, FOXC1, GALNT7, GAS7, GATM, GCA, GJB1, GLDC, GNAQ, GNG4, GPM6A, GPRC5B, GRB7, GREB1, GRSF1, HAL,
HAMP, HIP1, HMG20B, HOXB6, HS3ST1, HSPA2, HSPA8, IGF2BP3, IGSF3, IKBKE, IL17RB, IL20RA, IL6ST, INTS3, IQCK, ITPKB, IVNS1ABP, JADE2, JUN, KLK6, KRT23, LAMC2, LIMCH1, LMNB1, LRIG1,
LSM6, LTBP1, LTBP3, LTF, MACF1, MAL, MAOB, MAP7, MAPK13, MAPK1IP1L, MARCKS, MMP1, MMP7, MOK, MPO, MPPED2, MSLN, MTUS1, MYH10, MYRF, NCALD, NDRG2, NES, NME4, NMI,
NR2F1, NRN1, NSG1, ODC1, OXTR, PADI2, PAEP, PALMD, PDZK1IP1, PGGHG, PIP4K2A, PLA1A, PLAAT3, PLAT, PLEKHB1, PLS1, PMEL, PMP2, POMZP3, PRAME, PRG2, PRKAR2B, PRKCA, PRSS21, PSRC1,
PTDSS1, PUF60, RALGDS, RARRES1, RASGRP3, RASSF2, RBP1, RCAN1, RCN1, RFC2, RFC5, RFNG, RGS10, RNASET2, RNF167, RPL10, RRAGD, S100B, SCRIB, SERBP1, SERINC5, SERPINA5, SFTPA2, SGK1, SH3TC1,
SHB, SLC16A6, SLC24A3, SLC25A12, SLC27A2, SMARCA2, SNAP25, SNCAIP, SNRPD3, SNX11, SORL1, SOX10, SOX9, SP100, SPEN, SRC, SRPX, SRRM1, SRSF6, SRSF7, ST3GAL6, SVIL, TACSTD2, TBC1D8, TCF4,
TGM2, TJP2, TMEM45A, TMEM87A, TNC, TNFAIP2, TRAM2, TRIM14, TSPAN8, TTC27, TUBB6, TXNIP, TYRP1, UBE2C, UQCRH, VIM, WFDC1, WNT5A, WSB2, WWTR1, ZDHHC6

Down-regulated or lower (243):
INSIG1, UPP1, PLK2, CHRDL1, GSTA1, CHAC1, MT1X, PXDN, ZNF264, FAP, MAPK9, GPX3, DLC1, POLR2L, IFI30, HSPA13, PTGER4, SERPINB4, ATF3, ID1, TSPAN13, HOPX, SDC2, SDC1, AKR7A2,
BLVRB, RARRES2, TAX1BP3, IFI27, DHRS2, SNCG, HAPLN1, KLF6, AREG, NDUFB2, ASS1, PDK4, TMEM135, CRABP2, CHIC2, AURKB, CXCL10, ASNS, TGIF1, BACH1, G0S2, RBP4, AMOTL2, ELN, IFITM2,
SPON2, TENT4A, PIK3CA, CHI3L1, ALDH2, MEOX2, PRR5, MMP9, PLCXD1, UAP1, NETO2, PLA2G2A, ORMDL2, VPS35, CA12, HBEGF, SLC30A1, CREB1, TIPARP, TGFB3, KRT8, TSPAN1, CYP1A1, ELK3, OSBPL10,
CCN1, CDC34, TCF7L2, ALDH3A1, TMEM70, XYLT1, NSDHL, CTSD, RAB9A, DPYSL2, IFITM3, NR4A1, CYP26B1, CXCL9, BHMT2, CDC20, SLC7A5, PLIN1, KRT14, CPNE1, IFRD2, ADIRF, ABHD3, CLCA4, PTER,
DENND4C, DUSP5, DUSP11, SERPINB5, SPINK1, RECK, UQCR11, GNG10, PCK1, ZNF217, CCN2, MDFIC, GADD45B, STAT4, JPT1, ELP1, MT2A, COL4A3, CRTAP, LY96, MT1G, GPER1, KLF10, AKR1B10, ADAT1,
COMP, GAS6, ADH1B, DSP, HSD17B11, HMGB3, IMPA2, TRAPPC3, CIAPIN1, RGS16, TRIB3, KRT7, CTSA, MCL1, CCDC92, SERPINB3, TCTA, ZNF226, TXNDC9, VAMP1, CSTA, GCH1, KRT13, CDC25B, PLVAP,
CTSS, GNAI1, MMP2, IL18, HMOX1, SCAND1, GAS1, RABAC1, ETFA, SERPINB1, PIM1, TMEM14B, CARMIL1, NELL2, CD55, MT1E, TXNRD1, ID4, ETS2, RAB21, FABP4, B3GNT2, RECQL, VPS4B, TP53I3,
HACD1, KYNU, PPP1R3C, IGFBP6, SRD5A1, PCP4, JCHAIN, TNS3, LPCAT1, ID2, SIDT1, SIK1, ACSS3, LAPTM4A, PTGS2, INSR, GLB1, IL13RA2, RPP38, ADGRE5, MBOAT7, SELENBP1, MFAP5, S100A8, PCSK2,
CYP1B1, PLIN2, FADD, COXFA4L2, SELENOP, CD40, MT1H, COL14A1, GPRC5A, CYP4B1, TSPAN6, SLC38A1, ID3, BSG, STAM, GBP2, MBIP, MEST, MAGOH, SERPINH1, TRAPPC6A, STOM, SFRP4, COL11A1, ZNF331,
ARHGAP44, CXCL11, ALDH7A1, PDCD6, DSE, S100P, GEM, KDSR, ZSCAN18, METRN, AKR1C3, KDM5D, DUOX2, INHBB, CLEC2B, SST, ADM, FTH1
